Gene set: CPC014 MCF7 6H-a-275-10.0
Species: Homo sapiens
Database: Enrichr library LINCS L1000 Chem Pert
Set type: genes differentially expressed after treatment with a drug or compound
Resource: https://clue.io/

Up-regulated or higher (25):
ACO2, ACSF2, ADH5, ARHGAP32, ATP11B, BIRC2, CAPN10, CBLL1, CCKBR, CLEC4A, COL11A1, CYBB, DHX9, EPN2, HSBP1, IL22RA1, NPM1, PKP3, PLS1, PRCP, PTK2B, RPA2, SMNDC1, SPACA9, TRIM13

Down-regulated or lower (13):
- ALX3 (ALX homeobox 3)
- ATP2B2 (ATPase plasma membrane Ca2+ transporting 2)
- ATP6V1D (ATPase H+ transporting V1 subunit D)
- CDK10 (cyclin dependent kinase 10)
- COL18A1 (collagen type XVIII alpha 1 chain)
- CTNNA1 (catenin alpha 1)
- CYLD (CYLD lysine 63 deubiquitinase)
- ECEL1 (endothelin converting enzyme like 1)
- EED (embryonic ectoderm development)
- GFRA2 (GDNF family receptor alpha 2)
- KLHL21 (kelch like family member 21)
- PLP1 (proteolipid protein 1)
- PPP1R12B (protein phosphatase 1 regulatory subunit 12B)
